Organism: Homo sapiens
Source: Enrichr library LINCS L1000 Chem Pert
Set type: genes differentially expressed after treatment with a drug or compound
Resource: https://clue.io/

Up-regulated or higher (61):
- AKR1C1 (aldo-keto reductase family 1 member C1)
- AKR1C2 (aldo-keto reductase family 1 member C2)
- AKR1C3 (aldo-keto reductase family 1 member C3)
- ASMTL (acetylserotonin O-methyltransferase like)
- C2CD5 (C2 calcium dependent domain containing 5)
- CCDC92 (coiled-coil domain containing 92)
- CCL19 (C-C motif chemokine ligand 19)
- CHST1 (carbohydrate sulfotransferase 1)
- CLDN10 (claudin 10)
- CPD (carboxypeptidase D)
- CPT1A (carnitine palmitoyltransferase 1A)
- CYFIP2 (cytoplasmic FMR1 interacting protein 2)
- DDX10 (DEAD-box helicase 10)
- DEPTOR (DEP domain containing MTOR interacting protein)
- DST (dystonin)
- DUSP1 (dual specificity phosphatase 1)
- DUSP6 (dual specificity phosphatase 6)
- ENPP2 (ectonucleotide pyrophosphatase/phosphodiesterase 2)
- EPHX1 (epoxide hydrolase 1)
- GAS6 (growth arrest specific 6)
- GSTM3 (glutathione S-transferase mu 3)
- HBP1 (HMG-box transcription factor 1)
- HMOX1 (heme oxygenase 1)
- HNMT (histamine N-methyltransferase)
- IL1R1 (interleukin 1 receptor type 1)
- ISCU (iron-sulfur cluster assembly enzyme)
- JUN (Jun proto-oncogene, AP-1 transcription factor subunit)
- KYNU (kynureninase)
- LAMP3 (lysosome associated membrane protein 3)
- LRP10 (LDL receptor related protein 10)
- MAP7 (microtubule associated protein 7)
- MARCHF6 (membrane associated ring-CH-type finger 6)
- NUPR1 (nuclear protein 1, transcriptional regulator)
- PALLD (palladin, cytoskeletal associated protein)
- PGGHG (protein-glucosylgalactosylhydroxylysine glucosidase)
- PLPP3 (phospholipid phosphatase 3)
- POLD4 (DNA polymerase delta 4, accessory subunit)
- PRAF2 (PRA1 domain family member 2)
- REEP1 (receptor accessory protein 1)
- RETREG2 (reticulophagy regulator family member 2)
- SAT1 (spermidine/spermine N1-acetyltransferase 1)
- SLC16A6 (solute carrier family 16 member 6)
- SLC26A2 (solute carrier family 26 member 2)
- SLC39A6 (solute carrier family 39 member 6)
- SLC39A8 (solute carrier family 39 member 8)
- SLC7A11 (solute carrier family 7 member 11)
- SNHG32 (small nucleolar RNA host gene 32)
- SORBS2 (sorbin and SH3 domain containing 2)
- SRGN (serglycin)
- TCTA (T cell leukemia translocation altered)
- TGM2 (transglutaminase 2)
- TMSB15A (thymosin beta 15A)
- TSC22D3 (TSC22 domain family member 3)
- TSPAN7 (tetraspanin 7)
- TXN (thioredoxin)
- TXNIP (thioredoxin interacting protein)
- TXNRD1 (thioredoxin reductase 1)
- UBE3B (ubiquitin protein ligase E3B)
- UCHL1 (ubiquitin C-terminal hydrolase L1)
- VWF (von Willebrand factor)
- WDTC1 (WD and tetratricopeptide repeats 1)

Down-regulated or lower (48):
AK4, ALOX5, ATF3, BCHE, CALB1, CCL2, CD24, CD36, CSRP2, CXCL1, CXCL14, CXCL8, DBI, EIF5, FABP5, FABP7, HILPDA, HK1, IGFBP3, IL1RN, ITGA6, ITM2A, NMU, P3H2, PCNA,
PCOLCE2, PGK1, PKM, PLA2G2A, PLAUR, PLBD1, PLTP, PNP, PPIF, PSPH, PTPRZ1, RPS6KA1, RUBCNL, SHCBP1, TCTN1, TFRC, TNFAIP6, TOP2A, UBE3C, USP1, VCAN, ZNF232, ZNF266

Gene set: LJP007 HCC515 24H-sirolimus-10
